Organism: Homo sapiens
Source: Harmonizome dataset Tahoe Therapeutics Tahoe 100M Perturbation Atlas
Set type: drug perturbation
Association: gene-drug perturbation associations by differential expression of gene following drug perturbation
Measurement: gene expression by RNA-seq

Increased expression (100):
- KRT17 (keratin 17)
- NDRG1 (N-myc downstream regulated 1)
- FLNB (filamin B)
- ELL2 (elongation factor for RNA polymerase II 2)
- B4GALT5 (beta-1,4-galactosyltransferase 5)
- NAMPT (nicotinamide phosphoribosyltransferase)
- GAPDH (glyceraldehyde-3-phosphate dehydrogenase)
- PSD3 (pleckstrin and Sec7 domain containing 3)
- ITGB1 (integrin subunit beta 1)
- TXNRD1 (thioredoxin reductase 1)
- RPS3 (ribosomal protein S3)
- KYNU (kynureninase)
- HOOK2 (hook microtubule tethering protein 2)
- TRIO (trio Rho guanine nucleotide exchange factor)
- RABGEF1 (RAB guanine nucleotide exchange factor 1)
- RBPJ (recombination signal binding protein for immunoglobulin kappa J region)
- PCLO (piccolo presynaptic cytomatrix protein)
- CDH11 (cadherin 11)
- AKT3 (AKT serine/threonine kinase 3)
- OLA1 (Obg like ATPase 1)
- OGA (O-GlcNAcase)
- FLNA (filamin A)
- LAMB3 (laminin subunit beta 3)
- RSRC2 (arginine and serine rich coiled-coil 2)
- LRRFIP1 (LRR binding FLII interacting protein 1)
- DTNA (dystrobrevin alpha)
- ANXA2 (annexin A2)
- AKAP12 (A-kinase anchoring protein 12)
- RPL34 (ribosomal protein L34)
- UGCG (UDP-glucose ceramide glucosyltransferase)
- NALF1 (NALCN channel auxiliary factor 1)
- FN1 (fibronectin 1)
- PICALM (phosphatidylinositol binding clathrin assembly protein)
- ABL2 (ABL proto-oncogene 2, non-receptor tyrosine kinase)
- YWHAZ (tyrosine 3-monooxygenase/tryptophan 5-monooxygenase activation protein zeta)
- SERPINE1 (serpin family E member 1)
- FNDC3B (fibronectin type III domain containing 3B)
- SLC7A11 (solute carrier family 7 member 11)
- SPTBN1 (spectrin beta, non-erythrocytic 1)
- GOLGA4 (golgin A4)
- GPHN (gephyrin)
- ERC1 (ELKS/RAB6-interacting/CAST family member 1)
- RACK1 (receptor for activated C kinase 1)
- RAB7A (RAB7A, member RAS oncogene family)
- USP3 (ubiquitin specific peptidase 3)
- PDE4D (phosphodiesterase 4D)
- IGF2BP2 (insulin like growth factor 2 mRNA binding protein 2)
- MYO10 (myosin X)
- PTPRA (protein tyrosine phosphatase receptor type A)
- NFAT5 (nuclear factor of activated T cells 5)
- ASPH (aspartate beta-hydroxylase)
- SPAG9 (sperm associated antigen 9)
- FMNL2 (formin like 2)
- MAP4K4 (mitogen-activated protein kinase kinase kinase kinase 4)
- TMSB10 (thymosin beta 10)
- RPS8 (ribosomal protein S8)
- COG5 (component of oligomeric golgi complex 5)
- TOP1 (DNA topoisomerase I)
- EFNA5 (ephrin A5)
- PGK1 (phosphoglycerate kinase 1)
- UBA6 (ubiquitin like modifier activating enzyme 6)
- LUC7L3 (LUC7 like 3 pre-mRNA splicing factor)
- NPEPPS (aminopeptidase puromycin sensitive)
- BBX (BBX high mobility group box domain containing)
- CLINT1 (clathrin interactor 1)
- PTPRG (protein tyrosine phosphatase receptor type G)
- TAF15 (TATA-box binding protein associated factor 15)
- KMT2E (lysine methyltransferase 2E (inactive))
- HMGA1 (high mobility group AT-hook 1)
- PLEKHA5 (pleckstrin homology domain containing A5)
- RPL37 (ribosomal protein L37)
- CALU (calumenin)
- ATP2B1 (ATPase plasma membrane Ca2+ transporting 1)
- KTN1 (kinectin 1)
- CDK17 (cyclin dependent kinase 17)
- MKLN1 (muskelin 1)
- SEMA4B (semaphorin 4B)
- TPT1 (tumor protein, translationally-controlled 1)
- GNAS (GNAS complex locus)
- TBL1XR1 (TBL1X/Y related 1)
- ANKRD11 (ankyrin repeat domain 11)
- PABPC1 (poly(A) binding protein cytoplasmic 1)
- BIRC6 (baculoviral IAP repeat containing 6)
- MSI2 (musashi RNA binding protein 2)
- NAP1L1 (nucleosome assembly protein 1 like 1)
- RPL37A (ribosomal protein L37a)
- VCL (vinculin)
- RSF1 (remodeling and spacing factor 1)
- SMYD3 (SET and MYND domain containing 3)
- ZC3HAV1 (zinc finger CCCH-type containing, antiviral 1)
- INHBA (inhibin subunit beta A)
- RBM33 (RNA binding motif protein 33)
- BNIP3 (BCL2 interacting protein 3)
- FTL (ferritin light chain)
- HIF1A (hypoxia inducible factor 1 subunit alpha)
- SCD (stearoyl-CoA desaturase)
- REV3L (REV3 like, DNA directed polymerase zeta catalytic subunit)
- HELZ (helicase with zinc finger)
- ARIH1 (ariadne RBR E3 ubiquitin protein ligase 1)
- GNPDA1 (glucosamine-6-phosphate deaminase 1)

Decreased expression (100):
- BACE2 (beta-secretase 2)
- HSP90B1 (heat shock protein 90 beta family member 1)
- SEMA3C (semaphorin 3C)
- MUC16 (mucin 16, cell surface associated)
- LMO7 (LIM domain 7)
- SAMD4A (sterile alpha motif domain containing 4A)
- NKD1 (NKD inhibitor of Wnt signaling pathway 1)
- MACF1 (microtubule actin crosslinking factor 1)
- EXT1 (exostosin glycosyltransferase 1)
- CEMIP (cell migration inducing hyaluronidase 1)
- GNAQ (G protein subunit alpha q)
- LGALS3 (galectin 3)
- MYO1E (myosin IE)
- SLC7A2 (solute carrier family 7 member 2)
- ZNF292 (zinc finger protein 292)
- ATOSA (atos homolog A)
- INSIG1 (insulin induced gene 1)
- SVIL (supervillin)
- ITGA2 (integrin subunit alpha 2)
- LIMCH1 (LIM and calponin homology domains 1)
- PTPRM (protein tyrosine phosphatase receptor type M)
- GOLGB1 (golgin B1)
- VGF (VGF nerve growth factor inducible)
- PITPNC1 (phosphatidylinositol transfer protein cytoplasmic 1)
- ROBO2 (roundabout guidance receptor 2)
- AKAP13 (A-kinase anchoring protein 13)
- HSPA5 (heat shock protein family A (Hsp70) member 5)
- SRPK2 (SRSF protein kinase 2)
- AHNAK (AHNAK nucleoprotein)
- MCL1 (MCL1 apoptosis regulator, BCL2 family member)
- PTPN13 (protein tyrosine phosphatase non-receptor type 13)
- HNRNPC (heterogeneous nuclear ribonucleoprotein C)
- IGF1R (insulin like growth factor 1 receptor)
- PEAK1 (pseudopodium enriched atypical kinase 1)
- NFKBIZ (NFKB inhibitor zeta)
- NPTN (neuroplastin)
- KIF5B (kinesin family member 5B)
- SRSF11 (serine and arginine rich splicing factor 11)
- MYO5B (myosin VB)
- EGFR (epidermal growth factor receptor)
- ABHD17C (abhydrolase domain containing 17C, depalmitoylase)
- PLK2 (polo like kinase 2)
- AGO3 (argonaute RISC catalytic component 3)
- USP33 (ubiquitin specific peptidase 33)
- ATP2C2 (ATPase secretory pathway Ca2+ transporting 2)
- JUP (junction plakoglobin)
- CSNK1A1 (casein kinase 1 alpha 1)
- CNKSR3 (CNKSR family member 3)
- LPP (LIM domain containing preferred translocation partner in lipoma)
- MCTP1 (multiple C2 and transmembrane domain containing 1)
- PELI1 (pellino E3 ubiquitin protein ligase 1)
- EIF4G2 (eukaryotic translation initiation factor 4 gamma 2)
- HNRNPU (heterogeneous nuclear ribonucleoprotein U)
- AK1 (adenylate kinase 1)
- NCOR1 (nuclear receptor corepressor 1)
- NEK7 (NIMA related kinase 7)
- HLA-B (major histocompatibility complex, class I, B)
- SRP72 (signal recognition particle 72)
- CUX1 (cut like homeobox 1)
- RNF145 (ring finger protein 145)
- PNRC1 (proline rich nuclear receptor coactivator 1)
- CXCL8 (C-X-C motif chemokine ligand 8)
- ESYT2 (extended synaptotagmin 2)
- HSPA9 (heat shock protein family A (Hsp70) member 9)
- SF3B2 (splicing factor 3b subunit 2)
- RPL8 (ribosomal protein L8)
- ILRUN (inflammation and lipid regulator with UBA-like and NBR1-like domains)
- SYNE2 (spectrin repeat containing nuclear envelope protein 2)
- MGAT5 (alpha-1,6-mannosylglycoprotein 6-beta-N-acetylglucosaminyltransferase)
- DSCAM (DS cell adhesion molecule)
- IGFBP3 (insulin like growth factor binding protein 3)
- KLF6 (KLF transcription factor 6)
- ERBIN (erbb2 interacting protein)
- PPP6R3 (protein phosphatase 6 regulatory subunit 3)
- GCC2 (GRIP and coiled-coil domain containing 2)
- ATXN1 (ataxin 1)
- MAST4 (microtubule associated serine/threonine kinase family member 4)
- RREB1 (ras responsive element binding protein 1)
- FOXO3 (forkhead box O3)
- ANKRD17 (ankyrin repeat domain 17)
- PRELID2 (PRELI domain containing 2)
- HECTD1 (HECT domain E3 ubiquitin protein ligase 1)
- PATJ (PATJ crumbs cell polarity complex component)
- BZW1 (basic leucine zipper and W2 domains 1)
- OSBPL8 (oxysterol binding protein like 8)
- RAB8B (RAB8B, member RAS oncogene family)
- MYCBP2 (MYC binding protein 2)
- OSMR (oncostatin M receptor)
- SMOC1 (SPARC related modular calcium binding 1)
- RB1CC1 (RB1 inducible coiled-coil 1)
- PUM2 (pumilio RNA binding family member 2)
- CD55 (CD55 molecule (Cromer blood group))
- COPB1 (coat protein complex I subunit beta 1)
- SMAD2 (SMAD family member 2)
- TAF1D (TATA-box binding protein associated factor, RNA polymerase I subunit D)
- NUP98 (nucleoporin 98 and 96 precursor)
- UBE2H (ubiquitin conjugating enzyme E2 H)
- SMAD3 (SMAD family member 3)
- BMAL2 (basic helix-loop-helix ARNT like 2)
- ENO1 (enolase 1)

Gene set: Pexidartinib (hydrochloride)_NCI-H2122
Pexidartinib (hydrochloride) perturbation in NCI-H2122 cell line (Tahoe Therapeutics)
